Organism: Homo sapiens
Source: Enrichr library LINCS L1000 Chem Pert
Set type: genes differentially expressed after treatment with a drug or compound
Resource: https://clue.io/

Up-regulated or higher (27):
ACTA2, ADD3, AGR2, AHNAK2, APOLD1, ASNS, ATF3, BSG, CEMIP, COMP, CRIP1, CST1, ECM1, GJA1, HMGCS1, HOPX, HSD17B11, IGFBP6, KLF2, MAP2K5, NQO2, PLN, SERPINB6, SERPINI1, SLC2A3,
SNAP25, WDTC1

Down-regulated or lower (41):
- ATP1B1 (ATPase Na+/K+ transporting subunit beta 1)
- BASP1 (brain abundant membrane attached signal protein 1)
- CA1 (carbonic anhydrase 1)
- CCL20 (C-C motif chemokine ligand 20)
- CDC42BPA (CDC42 binding protein kinase alpha)
- COTL1 (coactosin like F-actin binding protein 1)
- CTSB (cathepsin B)
- EIF4G1 (eukaryotic translation initiation factor 4 gamma 1)
- FABP5 (fatty acid binding protein 5)
- FAM171A1 (family with sequence similarity 171 member A1)
- GCLM (glutamate-cysteine ligase modifier subunit)
- GRB14 (growth factor receptor bound protein 14)
- H2BC8 (H2B clustered histone 8)
- HSPD1 (heat shock protein family D (Hsp60) member 1)
- HSPE1 (heat shock protein family E (Hsp10) member 1)
- IGFBP2 (insulin like growth factor binding protein 2)
- IGFBP3 (insulin like growth factor binding protein 3)
- IL32 (interleukin 32)
- IRF8 (interferon regulatory factor 8)
- LAPTM4B (lysosomal protein transmembrane 4 beta)
- LAPTM5 (lysosomal protein transmembrane 5)
- LCN2 (lipocalin 2)
- MARCKS (myristoylated alanine rich protein kinase C substrate)
- MT1F (metallothionein 1F)
- NAA15 (N-alpha-acetyltransferase 15, NatA auxiliary subunit)
- PLAGL1 (PLAG1 like zinc finger 1)
- PTX3 (pentraxin 3)
- PXDN (peroxidasin)
- QPRT (quinolinate phosphoribosyltransferase)
- RND3 (Rho family GTPase 3)
- S100A6 (S100 calcium binding protein A6)
- SERPINA3 (serpin family A member 3)
- SH3BGRL (SH3 domain binding glutamate rich protein like)
- SOD2 (superoxide dismutase 2)
- TBL1X (transducin beta like 1 X-linked)
- TNFRSF21 (TNF receptor superfamily member 21)
- TNFSF10 (TNF superfamily member 10)
- TNPO1 (transportin 1)
- TSPYL5 (TSPY like 5)
- TTC3 (tetratricopeptide repeat domain 3)
- XIST (X inactive specific transcript)

Gene set: LJP009 HCC515 24H-serdemetan-10
